Organism: Homo sapiens
Source: Harmonizome dataset LINCS L1000 CMAP Signatures of Differentially Expressed Genes for Small Molecules
Set type: small molecule perturbation
Association: gene-small molecule associations by differential expression of gene following small molecule perturbation
Measurement: gene expression by L1000 assay

Increased expression (29):
- 1060P11.3
- ACSL1 (acyl-CoA synthetase long chain family member 1)
- AKR1C2 (aldo-keto reductase family 1 member C2)
- AKR1C3 (aldo-keto reductase family 1 member C3)
- BASP1 (brain abundant membrane attached signal protein 1)
- CPA3 (carboxypeptidase A3)
- CPD (carboxypeptidase D)
- CSGALNACT1 (chondroitin sulfate N-acetylgalactosaminyltransferase 1)
- DPP4 (dipeptidyl peptidase 4)
- DUSP1 (dual specificity phosphatase 1)
- HMOX1 (heme oxygenase 1)
- ITM2A (integral membrane protein 2A)
- MAP7 (microtubule associated protein 7)
- MDFIC (MyoD family inhibitor domain containing)
- MFAP5 (microfibril associated protein 5)
- MUC4 (mucin 4, cell surface associated)
- NACC2 (NACC family member 2)
- NEFH (neurofilament heavy chain)
- NID2 (nidogen 2)
- NQO1 (NAD(P)H quinone dehydrogenase 1)
- PBX1 (PBX homeobox 1)
- PERP (p53 apoptosis effector related to PMP22)
- S100P (S100 calcium binding protein P)
- SEMA3C (semaphorin 3C)
- SLC27A2 (solute carrier family 27 member 2)
- SRGN (serglycin)
- TMEM47 (transmembrane protein 47)
- TNFAIP3 (TNF alpha induced protein 3)
- TPD52L1 (TPD52 like 1)

Decreased expression (24):
- EMP1 (epithelial membrane protein 1)
- TUBB2B (tubulin beta 2B class IIb)
- PNMA8A (PNMA family member 8A)
- IDI1 (isopentenyl-diphosphate delta isomerase 1)
- STK39 (serine/threonine kinase 39)
- SERPINF1 (serpin family F member 1)
- MAGEA3 (MAGE family member A3)
- CAVIN3 (caveolae associated protein 3)
- VCAM1 (vascular cell adhesion molecule 1)
- MAT2A (methionine adenosyltransferase 2A)
- NREP (neuronal regeneration related protein)
- SERPING1 (serpin family G member 1)
- MT1E (metallothionein 1E)
- ENO2 (enolase 2)
- HPCAL1 (hippocalcin like 1)
- TRIB2 (tribbles pseudokinase 2)
- EIF5 (eukaryotic translation initiation factor 5)
- COPS7A (COP9 signalosome subunit 7A)
- ZMIZ1 (zinc finger MIZ-type containing 1)
- IGFBP2 (insulin like growth factor binding protein 2)
- MSMO1 (methylsterol monooxygenase 1)
- C1R (complement C1r)
- MAOB (monoamine oxidase B)
- CP (ceruloplasmin)

Gene set: BRD-K83354763_NF-kB Activation Inhibitor II, JSH-23_VCAP_6.0_h_6.0_um
